Organism: Homo sapiens
Source: Harmonizome dataset Tahoe Therapeutics Tahoe 100M Perturbation Atlas
Set type: drug perturbation
Association: gene-drug perturbation associations by differential expression of gene following drug perturbation
Measurement: gene expression by RNA-seq

Increased expression (100):
- ACTG1 (actin gamma 1)
- DTNA (dystrobrevin alpha)
- UBR5 (ubiquitin protein ligase E3 component n-recognin 5)
- HSP90AB1 (heat shock protein 90 alpha family class B member 1)
- KDM3A (lysine demethylase 3A)
- PABPC1 (poly(A) binding protein cytoplasmic 1)
- DST (dystonin)
- P4HA1 (prolyl 4-hydroxylase subunit alpha 1)
- SPAG9 (sperm associated antigen 9)
- EXT1 (exostosin glycosyltransferase 1)
- EPB41L2 (erythrocyte membrane protein band 4.1 like 2)
- ATP13A3 (ATPase 13A3)
- JMJD1C (jumonji domain containing 1C)
- TEAD1 (TEA domain transcription factor 1)
- PPP3CA (protein phosphatase 3 catalytic subunit alpha)
- APP (amyloid beta precursor protein)
- HNRNPA1 (heterogeneous nuclear ribonucleoprotein A1)
- PICALM (phosphatidylinositol binding clathrin assembly protein)
- SERPINE1 (serpin family E member 1)
- MED13L (mediator complex subunit 13L)
- MMP12 (matrix metallopeptidase 12)
- CD109 (CD109 molecule)
- LDHA (lactate dehydrogenase A)
- EEF1A1 (eukaryotic translation elongation factor 1 alpha 1)
- MCTP1 (multiple C2 and transmembrane domain containing 1)
- NEDD4L (NEDD4 like E3 ubiquitin protein ligase)
- PTPRG (protein tyrosine phosphatase receptor type G)
- PSME4 (proteasome activator subunit 4)
- NPM1 (nucleophosmin 1)
- NUP58 (nucleoporin 58)
- WDR43 (WD repeat domain 43)
- PPP1R15A (protein phosphatase 1 regulatory subunit 15A)
- ZNF292 (zinc finger protein 292)
- RTN4 (reticulon 4)
- OSBPL8 (oxysterol binding protein like 8)
- ABL2 (ABL proto-oncogene 2, non-receptor tyrosine kinase)
- SLC2A3 (solute carrier family 2 member 3)
- ETS1 (ETS proto-oncogene 1, transcription factor)
- KMT2C (lysine methyltransferase 2C)
- NAMPT (nicotinamide phosphoribosyltransferase)
- PPFIBP1 (PPFIB scaffold protein 1)
- FUBP1 (far upstream element binding protein 1)
- YBX3 (Y-box binding protein 3)
- HELZ (helicase with zinc finger)
- MARCHF6 (membrane associated ring-CH-type finger 6)
- HDAC9 (histone deacetylase 9)
- GLS2 (glutaminase 2)
- PGK1 (phosphoglycerate kinase 1)
- RLF (RLF zinc finger)
- PLOD2 (procollagen-lysine,2-oxoglutarate 5-dioxygenase 2)
- CALD1 (caldesmon 1)
- SMURF2 (SMAD specific E3 ubiquitin protein ligase 2)
- UAP1 (UDP-N-acetylglucosamine pyrophosphorylase 1)
- PUM2 (pumilio RNA binding family member 2)
- EFNA5 (ephrin A5)
- OGA (O-GlcNAcase)
- ZMYM2 (zinc finger MYM-type containing 2)
- YEATS2 (YEATS domain containing 2)
- RBM39 (RNA binding motif protein 39)
- ADAM9 (ADAM metallopeptidase domain 9)
- FRMD6 (FERM domain containing 6)
- PAWR (pro-apoptotic WT1 regulator)
- ABI1 (abl interactor 1)
- NCKAP1 (NCK associated protein 1)
- MSN (moesin)
- ERRFI1 (ERBB receptor feedback inhibitor 1)
- TPM3 (tropomyosin 3)
- KMT2E (lysine methyltransferase 2E (inactive))
- ASPH (aspartate beta-hydroxylase)
- RAD21 (RAD21 cohesin complex component)
- PPP6R3 (protein phosphatase 6 regulatory subunit 3)
- EGLN1 (egl-9 family hypoxia inducible factor 1)
- BIRC6 (baculoviral IAP repeat containing 6)
- ELL2 (elongation factor for RNA polymerase II 2)
- YAP1 (Yes1 associated transcriptional regulator)
- PALM2AKAP2 (PALM2 and AKAP2 fusion)
- WDR45B (WD repeat domain 45B)
- USP34 (ubiquitin specific peptidase 34)
- ZFAND3 (zinc finger AN1-type containing 3)
- SFPQ (splicing factor proline and glutamine rich)
- EPG5 (ectopic P-granules 5 autophagy tethering factor)
- EIF4B (eukaryotic translation initiation factor 4B)
- BZW1 (basic leucine zipper and W2 domains 1)
- AKT3 (AKT serine/threonine kinase 3)
- KLF7 (KLF transcription factor 7)
- SPRED1 (sprouty related EVH1 domain containing 1)
- RND3 (Rho family GTPase 3)
- WAC (WW domain containing adaptor with coiled-coil)
- JARID2 (jumonji and AT-rich interaction domain containing 2)
- PCBP2 (poly(rC) binding protein 2)
- ZEB1 (zinc finger E-box binding homeobox 1)
- MYH9 (myosin heavy chain 9)
- SETD5 (SET domain containing 5)
- RASA2 (RAS p21 protein activator 2)
- KPNA4 (karyopherin subunit alpha 4)
- PBX3 (PBX homeobox 3)
- TEX10 (testis expressed 10)
- QKI (QKI, KH domain containing RNA binding)
- NEK7 (NIMA related kinase 7)
- RERE (arginine-glutamic acid dipeptide repeats)

Decreased expression (100):
- VIM (vimentin)
- GAPDH (glyceraldehyde-3-phosphate dehydrogenase)
- TMSB10 (thymosin beta 10)
- RPS6 (ribosomal protein S6)
- FTL (ferritin light chain)
- PTMA (prothymosin alpha)
- RPLP1 (ribosomal protein lateral stalk subunit P1)
- RPL23 (ribosomal protein L23)
- RPL35A (ribosomal protein L35a)
- HSP90AA1 (heat shock protein 90 alpha family class A member 1)
- RPS19 (ribosomal protein S19)
- RPS8 (ribosomal protein S8)
- HSP90B1 (heat shock protein 90 beta family member 1)
- RPL37A (ribosomal protein L37a)
- RPS25 (ribosomal protein S25)
- RPLP2 (ribosomal protein lateral stalk subunit P2)
- RPS12 (ribosomal protein S12)
- HMGA1 (high mobility group AT-hook 1)
- TPT1 (tumor protein, translationally-controlled 1)
- RPL12 (ribosomal protein L12)
- RPS17 (ribosomal protein S17)
- SLC8A1 (solute carrier family 8 member A1)
- EGR1 (early growth response 1)
- RPS3 (ribosomal protein S3)
- SAMD3 (sterile alpha motif domain containing 3)
- HSPA5 (heat shock protein family A (Hsp70) member 5)
- CDH13 (cadherin 13)
- AKAP12 (A-kinase anchoring protein 12)
- MT2A (metallothionein 2A)
- RPL28 (ribosomal protein L28)
- RPL8 (ribosomal protein L8)
- RPS23 (ribosomal protein S23)
- PHACTR1 (phosphatase and actin regulator 1)
- RPS24 (ribosomal protein S24)
- RPL36 (ribosomal protein L36)
- RPL19 (ribosomal protein L19)
- RPL34 (ribosomal protein L34)
- RPL35 (ribosomal protein L35)
- RPS14 (ribosomal protein S14)
- RPL11 (ribosomal protein L11)
- RPL31 (ribosomal protein L31)
- RPLP0 (ribosomal protein lateral stalk subunit P0)
- RPL30 (ribosomal protein L30)
- RACK1 (receptor for activated C kinase 1)
- RPL9 (ribosomal protein L9)
- RPS16 (ribosomal protein S16)
- RPS20 (ribosomal protein S20)
- RPS29 (ribosomal protein S29)
- RPS27A (ribosomal protein S27a)
- NAV1 (neuron navigator 1)
- RPS27 (ribosomal protein S27)
- PTCHD4 (patched domain containing 4)
- SDCCAG8 (SHH signaling and ciliogenesis regulator SDCCAG8)
- RPL18 (ribosomal protein L18)
- NTM (neurotrimin)
- RPS2 (ribosomal protein S2)
- GNAS (GNAS complex locus)
- LDHB (lactate dehydrogenase B)
- RPL7A (ribosomal protein L7a)
- MARCKS (myristoylated alanine rich protein kinase C substrate)
- KCNMA1 (potassium calcium-activated channel subfamily M alpha 1)
- RPL38 (ribosomal protein L38)
- CALM1 (calmodulin 1)
- RPS10 (ribosomal protein S10)
- RPL13A (ribosomal protein L13a)
- NDRG1 (N-myc downstream regulated 1)
- RPL32 (ribosomal protein L32)
- CSTB (cystatin B)
- RPS13 (ribosomal protein S13)
- HMGB1 (high mobility group box 1)
- RPL27A (ribosomal protein L27a)
- ASTN2 (astrotactin 2)
- RPL17-C18orf32 (RPL17-C18orf32 readthrough)
- RPL36A (ribosomal protein L36a)
- EEF1G (eukaryotic translation elongation factor 1 gamma)
- S100A10 (S100 calcium binding protein A10)
- PDE4D (phosphodiesterase 4D)
- PKM (pyruvate kinase M1/2)
- CAVIN1 (caveolae associated protein 1)
- RPS21 (ribosomal protein S21)
- C2CD2 (C2 calcium dependent domain containing 2)
- RPS15 (ribosomal protein S15)
- CALR (calreticulin)
- LGALS1 (galectin 1)
- PCDH11X (protocadherin 11 X-linked)
- EEF1D (eukaryotic translation elongation factor 1 delta)
- RPL27 (ribosomal protein L27)
- RPL5 (ribosomal protein L5)
- S100A9 (S100 calcium binding protein A9)
- UQCRB (ubiquinol-cytochrome c reductase binding protein)
- PFN1 (profilin 1)
- RPL21 (ribosomal protein L21)
- RPL37 (ribosomal protein L37)
- RPS11 (ribosomal protein S11)
- SP100 (SP100 nuclear body protein)
- TENM2 (teneurin transmembrane protein 2)
- CUX1 (cut like homeobox 1)
- RABGAP1L (RAB GTPase activating protein 1 like)
- P4HB (prolyl 4-hydroxylase subunit beta)
- RPL26 (ribosomal protein L26)

Gene set: Fedratinib (hydrochloride hydrate)_LOX-IMVI
Fedratinib (hydrochloride hydrate) perturbation in LOX-IMVI cell line (Tahoe Therapeutics)
